BRD-A10523515_GSK-429286A_A375_24_h_0.04_um
Homo sapiens, Harmonizome dataset LINCS L1000 CMAP Signatures of Differentially Expressed Genes for Small Molecules

Set type: small molecule perturbation
Association: gene-small molecule associations by differential expression of gene following small molecule perturbation
Measurement: gene expression by L1000 assay

Increased expression (37):
- TAX1BP3 (Tax1 binding protein 3)
- TRIB2 (tribbles pseudokinase 2)
- C3 (complement C3)
- SIDT2 (SID1 transmembrane family member 2)
- NFE2L2 (NFE2 like bZIP transcription factor 2)
- SPTBN1 (spectrin beta, non-erythrocytic 1)
- S100A11 (S100 calcium binding protein A11)
- CSGALNACT1 (chondroitin sulfate N-acetylgalactosaminyltransferase 1)
- CDKN1C (cyclin dependent kinase inhibitor 1C)
- NID2 (nidogen 2)
- TXNIP (thioredoxin interacting protein)
- S100A10 (S100 calcium binding protein A10)
- CD55 (CD55 molecule (Cromer blood group))
- KRT19 (keratin 19)
- PGD (phosphogluconate dehydrogenase)
- NKG7 (natural killer cell granule protein 7)
- TRIM2 (tripartite motif containing 2)
- NNMT (nicotinamide N-methyltransferase)
- LXN (latexin)
- LGALS2 (galectin 2)
- GLRX (glutaredoxin)
- MYOF (myoferlin)
- LGALS3 (galectin 3)
- TRD (T cell receptor delta locus)
- TGM2 (transglutaminase 2)
- SGK1 (serum/glucocorticoid regulated kinase 1)
- LMO2 (LIM domain only 2)
- LAMP5 (lysosome associated membrane protein 5)
- RARRES1 (retinoic acid receptor responder 1)
- LGALS3BP (galectin 3 binding protein)
- AEBP1 (AE binding protein 1)
- MAFF (MAF bZIP transcription factor F)
- MAPK1IP1L (mitogen-activated protein kinase 1 interacting protein 1 like)
- FOSL2 (FOS like 2, AP-1 transcription factor subunit)
- S100A4 (S100 calcium binding protein A4)
- PLAAT4 (phospholipase A and acyltransferase 4)
- 1060P11.3

Decreased expression (37):
BPHL CALM3 CCL20 CCND1 CSRP2 CXCL14 DIO1 DMD EBP EPHA3 FABP1 FSCN1 FST HSPD1 IFIT1 IGL IL17RB ISG15 KCNMA1 MAP7 MOXD1 MYBPC1 NFIB PCK1 PEBP1
PEG10 PLAGL1 PTPRZ1 QKI QPRT SERPINI1 SHB SLC75A1 SNX7 TBX3 TUBB2A TUBB2B
